# Striatum RNA M30 Module (Steelblue) PMID26900923

Organism: Homo sapiens
Source: Enrichr library HDSigDB Human 2021
Set type: gene signatures collected for Huntington's disease research
Resource: https://www.hdinhd.org/

Genes (634):
IGF2R WDFY3 MAP3K2 NCOA2 ARHGAP21 FAT4 SPOPL GAPVD1 ACVR1B ARHGAP5 RNF214 TBC1D24 ZDHHC21 ATRX MACROD2 OPRM1 GPAM ZBTB38 DPP8 SLIT1 ERICH3 CNOT12 MRS2 POLR2B BPNT2
HERC1 HECTD1 DAG1 AKAP6 PCNX1 ARNT2 PIK3CA ADGRL3 SLC30A7 LRP1B KCNH7 MYO10 ANKHD1-EIF4EBP3 PDS5A GABRB1 MTCL3 STARD4 PRRC2B OPA1 DOCK8 CEP290 ASXL2 FAM168A LINGO2 ZNF382
USP9Y GRIN2A SMAD5 ZNF526 DSTYK CEP162 TNRC6B SPAG9 BMPR2 CCDC171 TMEM181 ZNF880 HCFC1 DVL3 NCOR1 CSPG4 PANK3 SPATA31F3 CSMD1 TUBGCP4 EVI5L FLRT1 FRMPD4 GLIS3 MYSM1
TNFRSF18 MTMR9 MDM4 CNOT6 ZNF646 USP6 RASAL2 CLASP1 ZNF536 XRN1 RICTOR TUT7 INSR ESYT2 APC LAMB2 SCN8A ANKRD11 RYR2 KLF7 PGGT1B PHF10 VPS13D WNK1 GPRIN3
KLHL15 KIDINS220 ZBTB9 EEA1 NR2C2 PTPRN2 SGCD BBOF1 EIF4EBP2 UTP14C NCAM2 DDI2 ZNF398 TNKS CMTM4 TOPBP1 CACNA1C ERN1 DOP1A C1GALT1 HDLBP ERC2 VPS33A NCOA6 TENM1
HMBOX1 CLOCK DCP2 ZNF846 KCNK9 PSD3 HOOK1 ITSN1 DOP1B SESN3 RBM26 CELSR2 ABCA3 ZNF106 ATP8A2 ALG10B UBR1 EGFR PIKFYVE MED13L CNTNAP5 KIAA1549 MYCBP2 TMOD2 AKAP11
SLC9A7 SCN2A ZFC3H1 THOC2 EIF3A LMBRD2 KIF3C SMC5 SEC16A HYAL1 BIRC6 ZNF729 USP32 NTRK2 HS6ST3 NOS1 CNTNAP2 PEAK1 FOXK1 PCDHGA12 CNOT6L ZNF704 MCCC1 XPNPEP3 IL1RAPL1
HEATR5B SMCR8 TTLL4 XYLT1 TNRC6A RYBP MECP2 TENM4 RAPGEF5 ZNF652 RAB11FIP4 AFF4 CEP170 PLCE1 DOK6 LSAMP SORL1 NAV3 NT5C2 TRIO AGBL4 MBOAT2 CDK12 TTC28 ERBB4
DNAJB14 FKTN LRP6 NOVA2 VPS13A RALGAPA1 XPO4 PRDM10 PCDHGA5 ZNF780A ZNF148 ANKRD52 TPR NHLRC2 PARD3B DYNC1H1 MDN1 LRP1 PI4KA ZNF605 GATAD2B KSR2 RALGAPB TANC2 DENND11
PREX2 SYNRG RCOR1 OLFML2A NDST1 ZMIZ1 SMG1 TNPO1 EXOC4 EPRS1 ASAP1 ANKHD1 RPS6KA3 AFF2 FEM1C GRIN3A NEK4 TJP1 FOXN3 GHRL ANKRD26 CKAP5 PCM1 HERC2 RNPC3
BPTF KLHL24 EP400 FRMPD3 MIDEAS MYO5A NRG1 SLC16A7 FAM168B PTPRZ1 GCC2 ITGA1 CHD8 KLHL3 TMEM8B VPS13C SSH1 SNX13 NCOR2 KCNT2 FGD4 HOOK3 USP34 DYNC2H1 TRIM44
NUP214 ZNF318 ALMS1 BCORL1 PCDHGC3 TTC17 LRBA HDAC4 TMEM245 SHC3 ARID4B NMT2 OR52W1 MARS2 ARK2C POU2F1 SLC7A14 CDKL5 ELAPOR2 IPO7 PTPRG VAV2 NSD2 CCDC88A STOX2
DNAJC13 ADAR PCDHGA10 HUWE1 SNTG1 SGIP1 GRAMD1B CHD6 AKAP13 ABR USF3 TUBGCP5 NRCAM TCF4 BRD10 PRDM11 DST PTAR1 BACE1 ZNF99 LAMC3 ZNF493 REL GOLGA4 ALKBH8
PIK3R1 PRRC2C CPLANE1 CPEB4 KLF12 ZHX3 SNRNP200 WASF3 KCNN3 PCYT1A ADD2 ATF7IP HIPK2 ATXN1L PTPRJ FRY ARFGEF3 DNAAF9 CEP350 IGF2BP3 TTC3 CCDC186 DIP2C GOLGA3 RIF1
DMXL1 ZNF407 SLC25A32 SLITRK3 LYST MTR GPR161 KDM5A DPY19L4 CLTC SYT14 NUP160 ZNF136 THRAP3 SLC12A6 CDK6 PCDHGA3 PARM1 MGAT5 ZC3H12B ZNF780B KCNQ3 ZNF169 ZNF292 PYGO1
DHX9 BCOR CD47 DIXDC1 ECPAS NVL INO80 PTPN14 FSTL4 CEP295 SEL1L STON2 MED12L NYAP2 ZNF462 ZNF107 LAMC1 SPEN UBE3A RSF1 PALM2AKAP2 TAF1L SMC6 NAA25 UBR3
TUB ST8SIA6 CCDC73 LCOR PCDHAC1 IQGAP1 ARHGEF12 ZNF609 ANK3 DZANK1 SEC31A PEG3 WDFY2 PTPRT SPG11 FRRS1L TRIM56 ITSN2 ZNF445 LRRC8B TRIM2 ADCY9 CPEB2 ATF7 MAGI3
FAM8A1 MIB1 NRIP1 MAST2 LNPEP SAMD12 ARID1A MIMS1 GAN NCAPD3 ABAT STX1B CLCN5 UCK2 LRRC14B GLG1 SOX6 SETD5 CDK7 AGTPBP1 FAM13B ATRN TBL1X FOXO3 DENND1B
ANK2 AAK1 TBCK DICER1 HELZ EFCAB5 USP9X TENM3 TRRAP CIT CBL RPRD2 ZBED6 ERC1 MEF2A DMXL2 FAM217B DTNA TULP4 PRPF8 ZNF208 GBF1 TRIM37 PHKA2 ERO1A
TRIP11 ITGB8 CHD9 TRAPPC8 JMJD1C XPR1 ZNF600 SOCS4 DENND4C TGFBRAP1 ARHGAP31 MBD5 PPP1R12B FRAS1 NBEA EIF4G1 PCDH1 METTL4 TRPC5 KIF3B IL6R CNOT1 MTOR TMEM131 SV2C
GRIN2B HSPA4L YAE1 MADD PPARA WASF2 RC3H1 XKR4 NFAT5 SCAF11 NLGN3 GRIK3 DNAJC16 DENND4A FAM135B SHROOM4 CCPG1 ZNF274 GOLGB1 KLHL11 MACF1 RPTOR THAP2 PCLO AMOT
CLCN6 UTP14A ATP2B3 PIGG MTMR3 EPG5 LNPK MGA CACNA1B DOCK10 CPEB3 ASH1L USP53 ZNF333 AKT3 SDAD1 PDE3A SETD2 ATG2B GPATCH2L NCOA4 ST6GAL2 RIMS1 TAF1 KIF1B
TRIP12 PCDHAC2 FAM171B SHPRH BOD1L1 USP24 KCNMA1 HIVEP3 SRGAP3 PCDHGB2 ALG10 ITGBL1 WDR48 WNK3 ZZEF1 NEBL NSD1 MYH10 RABGAP1L NWD1 CBX5 SON DGKH MOB1A ZYG11B
DYRK2 UHMK1 ITPR2 AKAP10 KCNG3 MKLN1 IGSF9B IGF1R IWS1 PDPR ZNF236 TNR BCL9 RPRD1A SMC1A TMEM253 PPP1R12A XKR7 MYO16 FBXO38 PGAP1 BTBD8 LARP4B TTC14 DGKI
KCNA3 MPHOSPH9 FCHSD2 PCDH7 BRWD3 PHC3 NBEAL1 AR PTCH1 SETX SAMD5 CTR9 ZZZ3 NIPBL KIAA0319L TBL1Y KLHL28 RALGPS1 PLXNA4 SCAI TLN2 THADA INO80D HINT3 ELP1
BTBD7 GABRG3 ADRA1A ELK4 WWC2 VPS13B ZNF91 C2CD3 JAKMIP2

Study: PMID:26900923
